# ARHGEF5

Organism: Homo sapiens
Source: CM4AI KOLF21J CRISPRi Gene Perturbation Atlas, Harmonizome

Up-regulated genes (245):
AHSG, AKNAD1, ALDH9A1, AMDHD1, ANXA1, AP2A2, AQP1, AQP6, ARHGAP15, ARHGAP20, ARSG, ASIC4, B3GALT5, BFSP2, BOC, BSX, BTNL9, CACNA2D4, CARD11, CARD6, CASQ1, CATSPER3, CATSPERB, CCDC171, CCDC89,
CCN3, CCNA1, CD160, CD244, CD274, CD300LF, CD36, CEND1, CEP41, CFP, CH25H, CHI3L1, CHIC1, CHRDL2, CIAO1, CLEC4M, CLRN1, CNGA4, COL16A1, COX4I1, COX7B, CRISP1, CRLS1, CRYGB, CSF2RB,
CTNNAL1, CTRB1, CXCL2, CYP1A1, CYP26B1, DAO, DMRTC1, DNAH12, DND1, DOCK11, DPAGT1, DRC5, DRC7, DSC1, EIF1, EIF3H, EPC2, EPHA3, EPO, ERFL, EXOC3L4, FAM43B, FBXL22, FCGR2A, FLRT1,
FXYD2, GAD1, GALNT15, GALNT4, GAS7, GATA2, GGT6, GHR, GIMAP4, GIPC3, GJA3, GOLGA6L4, GOLGA7B, GPR78, H2AC1, HAL, HCRT, HGFAC, HSPA5, HTR3D, IFIT2, IFNL3, IGFL2, IL1A, IL23R,
IPO7, IRF7, ITGA10, ITGB3, JAGN1, JAML, KIAA2012, KLHL6, KRT17, LAMTOR4, LCN10, LCNL1, LDB1, LDHC, LHX6, LKAAEAR1, LMNA, LOC114841035, LPA, LRFN5, LRRC10B, LSP1, LVRN, MAF, MARCOL,
MFHAS1, MGAM, MNAT1, MOS, MRPL47, MSTO1, MYO7A, NACA2, NANOGNB, NATD1, NEURL1, NKX2-5, NPAP1, NSMCE3, NTNG1, NUTM2F, NWD2, NXNL1, NYAP2, NYNRIN, OCSTAMP, ODAD3, OR10A3, OR14A16, OR2J3,
OR51I1, OR51M1, OR52A5, OR52P1, OR56B1, OR8D4, PAK3, PCDHA8, PCDHB1, PCDHGA1, PHF8, PHOSPHO2, PIH1D2, PIK3C2G, PIK3R6, PLA2G2C, PLA2G4D, PLAAT4, PNCK, PNPO, PPBP, PRH2, PRR29, PRRT1B, PTDSS1,
RD3, RDH8, RGL4, RGS21, RNASE6, RNF224, ROPN1B, RPS25, RSPH4A, RUFY4, SCAMP1, SCARF1, SCMH1, SHC4, SHOX2, SIX3, SLC25A38, SLC39A4, SLC6A2, SLC9A7, SMC5, SMIM12, SMIM17, SPATA31A6, SPINK14,
SPMIP9, SPOCK2, ST6GALNAC2, SUN5, SYNJ2, TACSTD2, TBC1D28, TBPL2, TBX3, TCIM, TERB1, TEX12, TEX36, TF, THSD1, TICAM1, TLR8, TMEM100, TMEM167B, TNFRSF10D, TRADD, TRIM35, TRPM2, TSC22D4, TSKS,
TTLL8, UPB1, UPK3A, UQCC6, UTS2R, VSTM1, VTN, WDR5B, ZAR1L, ZBTB6, ZIM2, ZNF280C, ZNF343, ZNF382, ZNF471, ZNF516, ZNF648, ZNF66, ZNF681, ZSCAN4
